Organism: Mus musculus
Source: Enrichr library TF Perturbations Followed by Expression
Set type: genes differentially expressed after knockdown, knockout, mutation or overexpression of the named gene
Resource: http://www.ncbi.nlm.nih.gov/geo/

Up-regulated or higher (225):
Rps11 Hnrnpab Rpl22l1 Eif4b Rpl23a Ppp1cb Rpl19 Rplp0 Tpt1 Calm2 Rpl7 Hnrnpa2b1 Rbms1 Cdkn1c Gga2 Ndufb11 Rps7 Vdac2 Sumo2 Cox7a2 Hnrnpa0 Polr2k Tcp1 Psma4 Cst3
Eif3h Ddx17 Mest Rpl10 Ywhae Phc1 F2rl1 Amot Tceal9 Ddx5 Eif3d Got1 Dstn Tbrg1 Rpl36a Ly6e Lin28a Atp5f1b Ptbp1 Mtch1 Tomm20 Nanog Mdh1 Eif3m Snrpg
Selenof Tubb3 Pmp22 Eef2 Golm1 Cdk4 Eif4g2 Rpl39 Atp5pd Igf2 Dll3 Actr3 Fth1 Tuba1a Maged1 Lrrc58 Pxdc1 Uqcrb Asnsd1 Chtop Mdk Marcksl1 Ppp1ca Hmgb1 Nucleolin
Rps20 Rps24 Ndufs2 Trh Nutf2 Tpm4 Bex3 Myl6 Ddx1 Psmb7 Ptbp2 Fmnl2 Oat Rpl4 Odc1 Eef1g Gnai2 Naca Rpl14 Tax1bp3 Wnt8a Sem1 Grsf1 F2r Pafah1b3
Vcp Vdac3 Eef1a1 Wasf1 Cnbp P4hb Snx5 Rpl21 Eomes Eif3i Cdc42ep4 Fst Paics Stip1 Crmp1 Ahcy Asns Cct4 Actb Ldha Matr3 Myh9 Rpn2 Rps17 Ywhaq
Flnb Rpl3 T NR1I4 Ppid H3f3a Atp5pb Morf4l1 Ivns1abp Pdcd4 Marcks Hmgn5 Pcbp4 Ube2e1 Ilk Bex2 Cnn3 Cyb5r1 Prtg Hnrnpa1 Cnih1 Sh3bgrl Oaz1 Tceal8 Hmgb3
Tspan3 Ifitm1 Id1 Rps4x Vim Rheb Cct2 Polr2m Rbm7 Polr1c Cycs Flna Ddb1 Cct7 Degs1 Prdx2 Neurog3 Fabp5 Fkbp3 Cox4i1 Hnrnph1 Mtm1 Glrx3 Nrep Fau
Mrfap1 Gars1 Ran Rps25 Adk Sfxn1 Pkm Hmga2 Peg3 Phc2 Rps26 Ddx39b Uba1 Rpl10a Rps27l Impdh2 Rbm3 Smad4 Hes6 Cct8 Sdhb Plrg1 Hsp90ab1 Tpm1 Snrpe
Eef1b2 Btf3 Rnps1 Dpysl2 Rtn3 Calm1 Dbi Fn1 Hsp90b1 Rack1 Abracl Slc25a4 Fstl1 Rbbp7 Gnas Atp5f1a Tmsb4x Lhpp Prom1 Stmn1 Pim2 Gja1 Tead2 Ssrp1 Nedd4

Down-regulated or lower (309):
Abcc4, Actg1, Adh5, Aire, Akap12, Akr1a1, Aldoa, Anp32b, Apoe, Arpc3, Atad3a, Atf1, Atp5f1c, Atp5f1e, Atp5pf, Banf1, Bax, Bccip, Bex1, Blvrb, Bnip3, Bptf, Btaf1, Bud31, C1qbp,
Cbr3, Ccnb1, Ccne1, Cct5, Cd9, Cdca5, Cdh1, Cdk8, Cdt1, Cfl1, Chchd10, Chchd2, Chchd4, Chmp4b, Cks1b, Cks2, Cldn7, Clpp, Cox5b, Cox6a1, Cs, Csrp2, Cstb, Ctnnb1, Cyc1,
Dazap1, Dazap2, Dctpp1, Ddit4, Dek, Dhx16, Dis3, Dnmt3b, Dppa2, Dppa4, Dpy30, Drosha, Dusp1, Eif1, Eif2s1, Eif3c, Eif3g, Eif4ebp1, Elob, Emb, Emg1, Eras, Esrp1, Fabp3, Fam3c,
Fastkd5, Fnta, Fus, G3bp2, Gab1, Gapdh, Gar1, Get3, Gldc, Glo1, Glud1, Gng3, Gnl2, Gpx4, Gsta4, Gstp1, Gstt2, Hint1, Hnrnpa3, Hnrnpc, Hnrnpd, Hnrnpu, Hsp90aa1, Hspa5, Hspa8,
Hspb1, Hspe1, Ier3, Ifitm2, Ifitm3, Ifrd1, Jade1, Jarid2, Kdm3a, Klf2, Klf9, Klhdc3, Klhl13, Krt18, L1td1, Lamtor1, Ldhb, Lmnb1, Lrwd1, Lsm4, Lsm5, Lyar, Mad2l1, Malat1, Mars1,
Mbd3, Mcl1, Mcm5, Mdh2, Med28, Mif, Mki67, Mkrn1, Mlf2, Morc1, Mrpl12, Mrpl20, Mrpl22, Mrpl40, Mrps12, Mrps24, MT2A, Naf1, Ndufa2, Ndufs7, Ndufv3, Nhp2, Nid2, Nip7, Nme2,
Nop56, Nr0b1, Nup37, Nup88, Ooep, Pabpc1, Pabpn1, Pam16, Park7, Pcna, Pdap1, Pdcd5, Pfdn4, Pfdn6, Pfkp, Pfn1, Pgam1, Pgd, Phb1, Phf10, Phgdh, Pigq, Pmm1, Pnp, Polr2i,
Polr2k, Polr2l, Pou3f1, Ppa1, Ppib, Pprc1, Prdx1, Prelid1, Prmt1, Psat1, Psmb10, Psmb3, Psmd14, Ptch1, Ptges3, Ptma, Qdpr, Rab25, Rab9, Rad17, Ranbp1, Rbmxl1, Rfwd3, Rpa1, Rpl13,
Rpl13a, Rpl17, Rpl18, Rpl18a, Rpl22, Rpl24, Rpl26, Rpl27a, Rpl28, Rpl32, Rpl34, Rpl35, Rpl35a, Rpl36, Rpl36al, Rpl38, Rpl39l, Rpl7a, Rpl8, Rpl9, Rplp1, Rplp2, Rpn1, Rps10, Rps12,
Rps14, Rps15, Rps27a, Rps28, RPS4XP3, Rps8, Rpsa, Rrp15, Samm50, Sap30, Tdh, Sephs2, Serbp1, Set, Sf3a2, Sf3b5, Spp1, Skil, Skp1, Slc16a1, Slc2a1, Slc2a3, Slc3a2, Slc7a3, Slirp,
Snhg1, Snhg8, Snord47, Snrpa1, Snrpb, Snrpd2, Snrpd3, Acat2, Sod1, Sox2, Srebf1, Srm, Srrm2, Sub1, Swi5, Syce2, Taf9, Tcf7l1, Tcfl5, Tdrd12, Tex10, Tex30, Timm13, Timm23, Tipin,
Tkt, Tma7, Tmem165, Tmsb10, Tomm5, Tomm6, Tpi1, Trim25, Trim28, Trim59, Tuba1b, Tuba4a, Twf2, U2af1, Uba2, Ubc, Ube2c, Ube2s, Uba52, Upp1, Uqcr11, Usp28, Utf1, Vdac1, Vps35,
Vti1b, Wdr3, Wdr74, Xpo1, Ybx1, Ybx3, Ywhab, Zbtb8a, Zfp42

Gene set: NEUROG3 OE MOUSE GSE3653 CREEDSID GENE 2585
Study: GSE3653
